S-Adenosyl-L-methionine (disulfate tosylate)_NCI-H1573
Homo sapiens, Harmonizome dataset Tahoe Therapeutics Tahoe 100M Perturbation Atlas

S-Adenosyl-L-methionine (disulfate tosylate) perturbation in NCI-H1573 cell line (Tahoe Therapeutics)

Set type: drug perturbation
Association: gene-drug perturbation associations by differential expression of gene following drug perturbation
Measurement: gene expression by RNA-seq

Increased expression (100):
- EGFR (epidermal growth factor receptor)
- PHLDA1 (pleckstrin homology like domain family A member 1)
- GRAMD1B (GRAM domain containing 1B)
- MT2A (metallothionein 2A)
- AGO2 (argonaute RISC catalytic component 2)
- NABP1 (nucleic acid binding protein 1)
- KCNMA1 (potassium calcium-activated channel subfamily M alpha 1)
- TBC1D22A (TBC1 domain family member 22A)
- INTS6 (integrator complex subunit 6)
- MCL1 (MCL1 apoptosis regulator, BCL2 family member)
- STAT1 (signal transducer and activator of transcription 1)
- CCNL1 (cyclin L1)
- HSP90AA1 (heat shock protein 90 alpha family class A member 1)
- ITGA2 (integrin subunit alpha 2)
- TNFAIP8 (TNF alpha induced protein 8)
- SAMD4A (sterile alpha motif domain containing 4A)
- SHANK2 (SH3 and multiple ankyrin repeat domains 2)
- TRAPPC9 (trafficking protein particle complex subunit 9)
- CUL4A (cullin 4A)
- RABGEF1 (RAB guanine nucleotide exchange factor 1)
- HERC4 (HECT and RLD domain containing E3 ubiquitin protein ligase 4)
- DOCK1 (dedicator of cytokinesis 1)
- RAD51B (RAD51 paralog B)
- GPATCH2L (G-patch domain containing 2 like)
- MCTP1 (multiple C2 and transmembrane domain containing 1)
- SRRM2 (serine/arginine repetitive matrix 2)
- WDR26 (WD repeat domain 26)
- GPHN (gephyrin)
- RALGAPA1 (Ral GTPase activating protein catalytic subunit alpha 1)
- TUFT1 (tuftelin 1)
- LUC7L3 (LUC7 like 3 pre-mRNA splicing factor)
- IMMP2L (inner mitochondrial membrane peptidase subunit 2)
- DOCK5 (dedicator of cytokinesis 5)
- LANCL2 (LanC like glutathione S-transferase 2)
- ANKRD12 (ankyrin repeat domain 12)
- ITPR2 (inositol 1,4,5-trisphosphate receptor type 2)
- BMP6 (bone morphogenetic protein 6)
- GLS2 (glutaminase 2)
- HOMER1 (homer scaffold protein 1)
- SMYD3 (SET and MYND domain containing 3)
- PLEC (plectin)
- ZNF638 (zinc finger protein 638)
- ERN1 (endoplasmic reticulum to nucleus signaling 1)
- RUNX1 (RUNX family transcription factor 1)
- SLTM (SAFB like transcription modulator)
- RTN4 (reticulon 4)
- TMTC2 (transmembrane O-mannosyltransferase targeting cadherins 2)
- ATP2A2 (ATPase sarcoplasmic/endoplasmic reticulum Ca2+ transporting 2)
- VPS13B (vacuolar protein sorting 13 homolog B)
- BLZF1 (basic leucine zipper nuclear factor 1)
- BABAM2 (BRISC and BRCA1 A complex member 2)
- HDAC4 (histone deacetylase 4)
- HIVEP2 (HIVEP zinc finger 2)
- PRKCE (protein kinase C epsilon)
- VMP1 (vacuole membrane protein 1)
- MYOF (myoferlin)
- KIAA1328 (KIAA1328)
- WWOX (WW domain containing oxidoreductase)
- MYH9 (myosin heavy chain 9)
- ZSWIM6 (zinc finger SWIM-type containing 6)
- SMAD3 (SMAD family member 3)
- EEF2 (eukaryotic translation elongation factor 2)
- TRA2B (transformer 2 beta homolog)
- METTL15 (methyltransferase 15, mitochondrial 12S rRNA N4-cytidine)
- CDK2AP2 (cyclin dependent kinase 2 associated protein 2)
- USP34 (ubiquitin specific peptidase 34)
- FUS (FUS DNA/RNA binding protein)
- PRELID2 (PRELI domain containing 2)
- PCCA (propionyl-CoA carboxylase subunit alpha)
- SLCO4A1 (solute carrier organic anion transporter family member 4A1)
- CEMIP (cell migration inducing hyaluronidase 1)
- SLC9A1 (solute carrier family 9 member A1)
- SETX (senataxin)
- RPTOR (regulatory associated protein of MTOR complex 1)
- FHL2 (four and a half LIM domains 2)
- SKIL (SKI like proto-oncogene)
- ST3GAL1 (ST3 beta-galactoside alpha-2,3-sialyltransferase 1)
- HDAC8 (histone deacetylase 8)
- WDR1 (WD repeat domain 1)
- TBCA (tubulin folding cofactor A)
- CTTN (cortactin)
- ATP11A (ATPase phospholipid transporting 11A)
- LRP12 (LDL receptor related protein 12)
- EVI5 (ecotropic viral integration site 5)
- SPG7 (SPG7 matrix AAA peptidase subunit, paraplegin)
- ZC3H12B (zinc finger CCCH-type containing 12B)
- FNIP1 (folliculin interacting protein 1)
- STAT2 (signal transducer and activator of transcription 2)
- FAF1 (Fas associated factor 1)
- ITCH (itchy E3 ubiquitin protein ligase)
- KPNA4 (karyopherin subunit alpha 4)
- ZEB1 (zinc finger E-box binding homeobox 1)
- ARB2A (ARB2 cotranscriptional regulator A)
- SMOC1 (SPARC related modular calcium binding 1)
- MPRIP (myosin phosphatase Rho interacting protein)
- SHB (SH2 domain containing adaptor protein B)
- USO1 (USO1 vesicle transport factor)
- AGO3 (argonaute RISC catalytic component 3)
- SUMF1 (sulfatase modifying factor 1)
- DST (dystonin)

Decreased expression (100):
GAPDH ERO1A TMSB10 ASPH LMO7 FAM13A PTMA NAMPT CD55 FTH1 PKM NDRG1 LDHA H1-0 HSP90B1 PGK1 CEACAM5 ACTG1 ANXA2 HSPA5 ENO1 SEC61G LOC112694756 S100A10 RBPJ
CYP24A1 TPT1 P4HA1 CAV1 PTPRM CEACAM6 PDE8A RICTOR FTL SEMA3C ATP1B1 LAMC2 TMEM165 STC1 FHIP1A HDLBP ATP2B1 RNF145 SEMA4B CALM1 KRT18 ERRFI1 YWHAZ PTPN12 CXCL8
ZMYND8 GNPDA1 UVRAG TPD52 EGR1 KDM3A LAMA4 SPAG9 FNDC3B EGLN3 IFI6 TES ARRDC3 WDR45B DSPP PPP2R2A RAB27B MYL12A WSB1 AKR1C1 UBC S100A6 KMT2E CST3 WASF2
RAB10 MXI1 TXNRD1 RAP1B KCMF1 PRRC2C USP3 CPE UBE2D3 HILPDA DYRK1A SLMAP CANX GPRC5A ATP13A3 AHNAK PTPRJ BRWD1 OGA CTNNA1 NGLY1 LAMB3 SEC31A RPS6KA3 BZW1
